Organism: Homo sapiens
Source: Enrichr library LINCS L1000 Chem Pert
Set type: genes differentially expressed after treatment with a drug or compound
Resource: https://clue.io/

Up-regulated or higher (45):
- ASNS (asparagine synthetase (glutamine-hydrolyzing))
- BTG1 (BTG anti-proliferation factor 1)
- C6orf62 (chromosome 6 open reading frame 62)
- CHAC1 (ChaC glutathione specific gamma-glutamylcyclotransferase 1)
- CTH (cystathionine gamma-lyase)
- DDIT4 (DNA damage inducible transcript 4)
- DNAJB1 (DnaJ heat shock protein family (Hsp40) member B1)
- FBXL12 (F-box and leucine rich repeat protein 12)
- FEZ2 (fasciculation and elongation protein zeta 2)
- FLRT3 (fibronectin leucine rich transmembrane protein 3)
- GARS1 (glycyl-tRNA synthetase 1)
- H2BC12 (H2B clustered histone 12)
- H2BC8 (H2B clustered histone 8)
- HERPUD1 (homocysteine inducible ER protein with ubiquitin like domain 1)
- HMOX1 (heme oxygenase 1)
- HSPA1A (heat shock protein family A (Hsp70) member 1A)
- HSPA6 (heat shock protein family A (Hsp70) member 6)
- IER5 (immediate early response 5)
- IFI27 (interferon alpha inducible protein 27)
- IFI6 (interferon alpha inducible protein 6)
- IFIT1 (interferon induced protein with tetratricopeptide repeats 1)
- IFITM1 (interferon induced transmembrane protein 1)
- IGF2BP3 (insulin like growth factor 2 mRNA binding protein 3)
- ISG15 (ISG15 ubiquitin like modifier)
- KIAA0485
- KIF14 (kinesin family member 14)
- LOC100506168
- LY6E (lymphocyte antigen 6 family member E)
- MTSS1 (MTSS I-BAR domain containing 1)
- MX1 (MX dynamin like GTPase 1)
- N4BP2L2 (NEDD4 binding protein 2 like 2)
- PAN2 (poly(A) specific ribonuclease subunit PAN2)
- PHGDH (phosphoglycerate dehydrogenase)
- PLCB4 (phospholipase C beta 4)
- PSAT1 (phosphoserine aminotransferase 1)
- RBM47 (RNA binding motif protein 47)
- RHOB (ras homolog family member B)
- SCGB2A2 (secretoglobin family 2A member 2)
- SCNN1A (sodium channel epithelial 1 subunit alpha)
- SLC1A4 (solute carrier family 1 member 4)
- STK10 (serine/threonine kinase 10)
- TRA2A (transformer 2 alpha homolog)
- TSC22D3 (TSC22 domain family member 3)
- TSPYL5 (TSPY like 5)
- ZIC1 (Zic family zinc finger 1)

Down-regulated or lower (42):
- AGT (angiotensinogen)
- ANOS1 (anosmin 1)
- BEX1 (brain expressed X-linked 1)
- BGN (biglycan)
- BHLHE41 (basic helix-loop-helix family member e41)
- CCL2 (C-C motif chemokine ligand 2)
- CD69 (CD69 molecule)
- CDKN2A (cyclin dependent kinase inhibitor 2A)
- CTSZ (cathepsin Z)
- CXCR4 (C-X-C motif chemokine receptor 4)
- ENC1 (ectodermal-neural cortex 1)
- F13A1 (coagulation factor XIII A chain)
- F5 (coagulation factor V)
- FABP5 (fatty acid binding protein 5)
- FAS (Fas cell surface death receptor)
- GUCY1A1 (guanylate cyclase 1 soluble subunit alpha 1)
- HES1 (hes family bHLH transcription factor 1)
- IER3 (immediate early response 3)
- IL32 (interleukin 32)
- JAG1 (jagged canonical Notch ligand 1)
- LAPTM4B (lysosomal protein transmembrane 4 beta)
- LCN2 (lipocalin 2)
- MAMLD1 (mastermind like domain containing 1)
- MAT2A (methionine adenosyltransferase 2A)
- MYC (MYC proto-oncogene, bHLH transcription factor)
- NKX3-1 (NK3 homeobox 1)
- ORM1 (orosomucoid 1)
- PDLIM1 (PDZ and LIM domain 1)
- PHACTR2 (phosphatase and actin regulator 2)
- PI3 (peptidase inhibitor 3)
- PODXL (podocalyxin like)
- RARRES2 (retinoic acid receptor responder 2)
- RGCC (regulator of cell cycle)
- RPL37A (ribosomal protein L37a)
- S100A2 (S100 calcium binding protein A2)
- SDC2 (syndecan 2)
- SFN (stratifin)
- SLPI (secretory leukocyte peptidase inhibitor)
- SNAI2 (snail family transcriptional repressor 2)
- TACSTD2 (tumor associated calcium signal transducer 2)
- TIPARP (TCDD inducible poly(ADP-ribose) polymerase)
- TM4SF1 (transmembrane 4 L six family member 1)

Set: LJP006 SKBR3 3H-afatinib-10
